Organism: Homo sapiens
Source: Enrichr library LINCS L1000 Chem Pert Consensus Sigs
Set type: genes differentially expressed after treatment with a drug or compound
Resource: https://maayanlab.cloud/sigcom-lincs/#/Download

Up-regulated or higher (244):
ABCA8, ACAT2, ACKR3, ACOX2, ACSL5, ACVR1B, ADCY1, ADD3, ADGRG6, AKAP10, AKAP7, AKR1B10, AKR1C1, AKR1C2, AKR1C3, ANGPT1, ANOS1, AQP1, AQP4, ARMCX3, ASNS, ATP6V0E2, ATP9A, BRINP1, C2CD5,
CADPS2, CALR, CBS, CCDC28A, CCNL2, CEMIP, CFD, CHGB, CHI3L2, CHST2, CKB, CLDN7, CLEC3B, CLIC4, CLIP3, COG2, CORO1A, CP, CRK, CST3, CXCL14, CYBA, DBI, DCP2, DDIT4,
DDX17, DHCR7, DICER1, DIPK1A, DLK1, DNAJA3, DNAJB9, DNAJC12, DRAM1, EDEM3, EFHD1, EIF2S2, EIF2S3, EIF4EBP1, ENPP1, EPB41L1, EPB41L4B, ERBB2, ESD, FABP1, FABP7, FAR2, FARP1, FBXL12, FCGBP,
FDFT1, FGF7, FHL1, FN1, FTH1, FUCA1, G6PD, GABRE, GALNT12, GALNT3, GLUL, GNAS, GOLGA8A, GOLPH3L, GPATCH8, HEBP2, HERPUD1, HGF, HIRA, HLA-B, HMGCR, HMGCS1, HSD17B2, HSPA5, HSPA8,
ID1, IFI44L, IFI6, IL17RB, INSIG1, INSIG2, ISG15, ITM2A, ITM2C, JAKMIP2, KBTBD11, KCNE4, KCNJ16, KDELR3, KIF3B, KLHDC2, KRT19, KRT20, LETMD1, LIMCH1, LPAR1, LPAR6, LRP8, LUM, LY6E,
LYZ, MAB21L1, MAGI2, MAOA, MAP7, MAPK6, MEOX2, METTL8, MFAP5, MGP, MN1, MSL1, MSMO1, MX2, NBPF10, NDFIP1, NEBL, NEU1, NFS1, NOTCH2NLA, NQO1, NR1H3, NRN1, NSDHL, NTRK2,
NUPR1, OAS1, OLFM1, PAN2, PAX6, PCK2, PCOLCE, PDE4DIP, PHGDH, PIP, PMM2, PNMA2, POR, POSTN, PRKD3, PROM1, PSAT1, PSRC1, PTER, PTGIS, PTPRK, PVALB, QPRT, RECK, RELN,
RETREG1, RFTN1, RMND1, RNASET2, RNF128, S100PBP, SALL1, SALL2, SATB2, SCD, SCD5, SCGB2A1, SCN3A, SDC4, SEL1L3, SELENOP, SEMA5A, SETD5, SFXN3, SGK1, SH3YL1, SIGLEC15, SLC15A2, SLC1A1, SLC1A4,
SLC24A3, SLC26A3, SLC2A10, SLC39A14, SMAD1, SOBP, SOHLH2, SPARC, SPINK2, SPRED2, SQLE, ST18, STARD7, STEAP3, STK39, SULT1A1, SULT1A2, SYNC, TENM1, TFPI, THBS2, TIMP1, TLR4, TMEM243, TMT1A,
TNFRSF11B, TPD52L1, TRAPPC3, TRIB3, TXNDC9, UGT2B28, UNC50, VIM, WDR19, XAF1, ZFP36L2, ZHX3, ZKSCAN1, ZNF264, ZNF281, ZNF302, ZNF652, ZNF83, ZNF91

Down-regulated or lower (247):
BPHL, GADD45A, ITGB5, KLF5, TNFRSF12A, NR4A2, HACD2, MMP10, CAVIN1, BIRC3, FAIM, TMSB15A, CRISPLD2, GZMA, SRGN, PDE2A, STAT4, ANXA3, HOXB7, CAP2, WDR7, ARG1, PAK1, CNN3, ALDH1A3,
FOSL2, HLA-DQA1, KRT6A, FOSB, SPINK5, GNLY, LCE2B, CD40, FOSL1, NBL1, RAD51AP1, PLBD1, SLURP1, EGR3, GOLT1B, TGFB1I1, DCBLD2, PLXNC1, RAP2A, TUBB6, DEGS1, PMEPA1, CCND1, DACH1, CTSV,
SNAI2, TRIM29, AP1S2, CD8A, CDC42EP3, NUDT9, CAV2, STOM, EPHA2, AADAC, TKTL1, IGLL1, CRCT1, REG3A, PLA1A, IL18, KLK10, BCHE, G0S2, FHL2, HBD, MGAM, MICAL2, CDK17, PDZD2,
CCL4, MMP12, COL4A5, NETO2, NKG7, PDLIM1, SPON2, EFNB2, XCL1, CCN1, THBS1, IVNS1ABP, SFRP1, PHACTR1, TFF3, KLK8, FHOD3, RRS1, DTL, MEIS2, ARPP19, LAMC2, ENC1, PHLDA2, CLDN1,
ITGAM, ENOPH1, IL18RAP, F2RL1, INHBB, FSCN1, IL7R, DSG1, LAMP5, BCL2A1, GGH, TYRP1, ALG8, AQP9, RDX, PLK2, YAP1, S100A9, FXYD2, MYRF, ATP1B3, MIA, PDZK1IP1, S100A8, COL18A1,
STK17A, C7, NMU, CXCL8, SMTN, EGR1, GZMH, WWTR1, CSGALNACT1, GDF15, PLP1, SIK1, DSC1, CFLAR, RNF167, REG1B, EPHB2, S100A2, BEX3, UPP1, GATM, RPA3, GZMB, HP, SLPI,
CXCL1, MAMLD1, BTG3, SERPINB9, ALDH3A1, FJX1, RRM2, CPM, TFAP2A, KLK7, SFT2D2, ZFP36L1, WLS, NPTX2, KRT2, LY6G6C, PRKAR2B, USP7, PFKFB3, TGFBR2, SLAMF7, NSG1, TACSTD2, TUBB2A, MCAM,
HNRNPAB, FCN1, RHCG, MAPK1, SPTBN1, CAV1, PI3, CCL5, RAB38, PHLDA1, TP53I3, FLG, SERPINB1, HLA-DPB1, AMOTL2, GZMK, MDK, CAST, TRIB2, ACOT7, KRT1, WT1, AREG, HPSE, SST,
FCGR3B, COCH, PLAU, CDSN, EHD4, PTGER3, DYSF, KLK6, LCN2, PLAT, EREG, BTG1, SERPINB2, MYO5A, RBP1, TCF21, RRAGD, KRT81, CSRP2, LPL, PUF60, TMEM45A, HLA-DRB1, MFAP2, PRF1,
STEAP1, CRISP3, CLTB, KLK11, PSTPIP2, SERINC5, LY6D, NEDD9, CHMP4A, GATA6, CCN2, SCRN1, TARP, SERPINB3, RNF144A, SERPINE1, FECH, NLRP2, GAB2, TGM2, STK10, AHNAK2

Set: EMD-386088
